CPC014 A549 24H-BRD-K19220233-10.0
Homo sapiens, Enrichr library LINCS L1000 Chem Pert

Set type: genes differentially expressed after treatment with a drug or compound
Resource: https://clue.io/

Up-regulated or higher (97):
- AFF1 (ALF transcription elongation factor 1)
- AGER (advanced glycosylation end-product specific receptor)
- ALG12 (ALG12 alpha-1,6-mannosyltransferase)
- APOA1 (apolipoprotein A1)
- APOOL (apolipoprotein O like)
- ARHGAP19 (Rho GTPase activating protein 19)
- ARHGAP33 (Rho GTPase activating protein 33)
- ARHGAP35 (Rho GTPase activating protein 35)
- ASMTL (acetylserotonin O-methyltransferase like)
- ATOSB (atos homolog B)
- ATP8A2 (ATPase phospholipid transporting 8A2)
- ATXN1 (ataxin 1)
- ATXN2L (ataxin 2 like)
- CARD8 (caspase recruitment domain family member 8)
- CCL17 (C-C motif chemokine ligand 17)
- CLOCK (clock circadian regulator)
- DNMT1 (DNA methyltransferase 1)
- DPT (dermatopontin)
- EID1 (EP300 interacting inhibitor of differentiation 1)
- EN1 (engrailed homeobox 1)
- FAIM (Fas apoptotic inhibitory molecule)
- HACL2 (2-hydroxyacyl-CoA lyase 2)
- HNRNPA3 (heterogeneous nuclear ribonucleoprotein A3)
- HNRNPL (heterogeneous nuclear ribonucleoprotein L)
- HUNK (hormonally up-regulated Neu-associated kinase)
- HUS1 (HUS1 checkpoint clamp component)
- ID4 (inhibitor of DNA binding 4)
- IFNW1 (interferon omega 1)
- IGF2R (insulin like growth factor 2 receptor)
- IGFALS (insulin like growth factor binding protein acid labile subunit)
- IGHM (immunoglobulin heavy constant mu)
- JMJD7 (jumonji domain containing 7)
- JUN (Jun proto-oncogene, AP-1 transcription factor subunit)
- KCNJ12 (potassium inwardly rectifying channel subfamily J member 12)
- KCNMA1 (potassium calcium-activated channel subfamily M alpha 1)
- KDM6A (lysine demethylase 6A)
- KIF22 (kinesin family member 22)
- KLHL20 (kelch like family member 20)
- LAMA2 (laminin subunit alpha 2)
- LAMP2 (lysosome associated membrane protein 2)
- LGR4 (leucine rich repeat containing G protein-coupled receptor 4)
- LIMK2 (LIM domain kinase 2)
- LOC145678
- MAPKBP1 (mitogen-activated protein kinase binding protein 1)
- MPP3 (MAGUK p55 scaffold protein 3)
- MTMR7 (myotubularin related protein 7)
- NAV2 (neuron navigator 2)
- NFIB (nuclear factor I B)
- NOX4 (NADPH oxidase 4)
- NPAS2 (neuronal PAS domain protein 2)
- NPR2 (natriuretic peptide receptor 2)
- NPTN (neuroplastin)
- NPY (neuropeptide Y)
- NR4A3 (nuclear receptor subfamily 4 group A member 3)
- NRP1 (neuropilin 1)
- NRSN2 (neurensin 2)
- OLFML2B (olfactomedin like 2B)
- PCMT1 (protein-L-isoaspartate (D-aspartate) O-methyltransferase)
- PDE4DIP (phosphodiesterase 4D interacting protein)
- PLCE1 (phospholipase C epsilon 1)
- PPFIBP2 (PPFIB scaffold protein 2)
- PPIA (peptidylprolyl isomerase A)
- PRDM5 (PR/SET domain 5)
- PRDM9 (PR/SET domain 9)
- PRNP (prion protein (Kanno blood group))
- PRPH (peripherin)
- QKI (QKI, KH domain containing RNA binding)
- RAB3GAP2 (RAB3 GTPase activating non-catalytic protein subunit 2)
- RENBP (renin binding protein)
- RFC5 (replication factor C subunit 5)
- RGS9 (regulator of G protein signaling 9)
- RHOG (ras homolog family member G)
- RPS16 (ribosomal protein S16)
- SCYL3 (SCY1 like pseudokinase 3)
- SEC63 (SEC63 protein translocation regulator)
- SERPINE1 (serpin family E member 1)
- SHTN1 (shootin 1)
- SYNRG (synergin gamma)
- TAF1D (TATA-box binding protein associated factor, RNA polymerase I subunit D)
- TAF6 (TATA-box binding protein associated factor 6)
- TBX10 (T-box transcription factor 10)
- TBXA2R (thromboxane A2 receptor)
- TCF12 (transcription factor 12)
- TCF3 (transcription factor 3)
- TCP10L3 (t-complex 10 like 3 (pseudogene))
- TDRD3 (tudor domain containing 3)
- TEAD3 (TEA domain transcription factor 3)
- TGFBR2 (transforming growth factor beta receptor 2)
- TGM5 (transglutaminase 5)
- TIMP3 (TIMP metallopeptidase inhibitor 3)
- TM4SF1 (transmembrane 4 L six family member 1)
- TM9SF1 (transmembrane 9 superfamily member 1)
- TMPRSS3 (transmembrane serine protease 3)
- TNFRSF25 (TNF receptor superfamily member 25)
- WFDC8 (WAP four-disulfide core domain 8)
- ZKSCAN4 (zinc finger with KRAB and SCAN domains 4)
- ZNF407 (zinc finger protein 407)

Down-regulated or lower (188):
ABCA6, ABCF1, ACKR5, ADAMTS2, ADCY1, ADCY10, ADH5, AJAP1, AKAP1, AMACR, AMPD3, ANKRD36BP2, ANKRD55, APOC1, APOC4, APOO, ARAP2, ARF6, ARHGAP25, ARHGAP28, ARHGAP35, ARID4B, ARMH3, ARPC2, ARPP19,
ASH1L, ASPN, ATP2C1, ATP6V1D, ATXN7L1, AUP1, AURKA, B3GALT1, B4GALT3, BAD, BATF, BCAT2, BECN1, BGN, BHLHE40, BMS1, BNC2, BRCA2, BSPRY, BTC, BTG3, BUB1, C1orf54, C8A, CA12,
CABIN1, CALM1, CALML5, CAPNS1, CASP3, CBFB, CCDC144A, CCDC33, CCDC40, CCHCR1, CCL19, CCND3, CCT8, CD59, CD84, CD86, CD8A, CD8B, CDKN2A, CDV3, CEP135, CEP83, CFLAR, CHD3, CHIC2,
CHMP6, CHTOP, CIAO3, CLN3, CNOT4, CNPPD1, CNTLN, COL8A1, COL9A2, COPS8, CRB1, CTNND1, CYLD, DAXX, DCP1A, DDX19A, DDX5, DEGS1, DFFA, DIAPH1, DIAPH2-AS1, DLAT, DLG1, DMXL2, DNAI2,
DNAJC4, DPP6, DSG2, DSP, EEF1D, EIF1AX, EIF4E2, EIF4EBP2, ELK4, EML3, EPHB2, ESR2, ESRRA, ESS2, ETV7, FAM149A, FBXO11, FCAR, FDFT1, FGFR2, FKBP4, FNBP1, FOXA2, GABBR2, GBE1,
GFI1B, GIP, GLI2, GLUD2, GNA11, GPR65, GRB10, GTF2E2, HADHB, HAND2, HDGFL3, HEBP1, HEG1, HESX1, HMG20B, HPRT1, HROB, HSPH1, HTR3B, IARS2, IL1A, IQGAP1, JADE2, JMJD6, KIT,
KLF9, KLHL21, LAGE3, LRP10, LST1, MAP4K4, MELK, METRN, MYL9, NALF2, NGRN, NOP16, NR1H2, OXCT1, PAPPA2, PARP1, PGM1, PGRMC1, PHGDH, PLS1, PSMD2, RAB11B, RAB27A, SCP2, SHB,
SLC25A14, SMIM8, STAT5B, TASOR2, TBP, TCEA2, TIMP2, TRIB1, UBE2J1, USP14, UTP25, ZNF586, ZNF862
